CRCGN010_HEPG2_24H:P04
Homo sapiens, Harmonizome dataset Carcinogenome Chemical Perturbation Carcinogenicity Signatures

oxymetholone 5.05 um perturbation at 24 h in HEPG2 (Carcinogenome)

Set type: small molecule perturbation
Association: gene-small molecule perturbation associations by differential expression of gene following small molecule perturbation
Measurement: gene expression by L1000 assay

Increased expression (25):
ATP11B VPS28 EGF RRS1 STAP2 NUDT9 ABCB6 STK10 HEBP1 ABCC5 TXNRD1 ADGRE5 UGDH TIAM1 GATA3 LUC7L2 TREM1 PPARG IKZF1 ITFG1 GPBP1L1 PLS1 ARID4B CHEK2 PUM1

Decreased expression (38):
ZNF586 RFC2 SLC7A5 GTPBP8 NISCH LOC124907782 ITGB1BP1 TLCD3A SLC25A13 WDR7 CASP3 SNX11 KDM3A FABP5 CCNB2 CRELD2 THAP11 ST6GALNAC2 TUBB6 DHRS7 LRPAP1 FASTKD5 CCDC86 MAP4K4 SUPV3L1
DDX3Y NGRN HYOU1 PPP2R5E TTLL1 GNAS PCNA DERA CNDP2 ANOS1 PXDC1 YME1L1 PSME3IP1
